Organism: Homo sapiens
Source: CM4AI KOLF21J CRISPRi Gene Perturbation Atlas, Harmonizome

Up-regulated genes (207):
AADAC, ABCG5, ACOT1, ADIPOQ, AGGF1, ALB, AMMECR1L, ANKRD62, ANXA1, ARFGEF3, ARHGAP36, ARHGAP40, ARMC3, ARPC4, ASB10, ASB14, ASB5, ATOH7, ATP6V0A2, BTBD19, C11orf86, C19orf85, C1orf159, C20orf144, C5orf58,
CASP5, CASS4, CBLIF, CBX8, CCDC198, CD22, CD34, CD53, CDC20B, CDCP2, CHCT1, CHRD, CLCA4, CLCNKB, CLDN34, CLEC18B, CLVS1, CNGB1, COX7A1, COX8C, CPNE2, CST11, CYP3A4, CYP4A22, CYP4F12,
DENND10, DGCR6, DLK1, DRC5, DSG3, DSPP, DTX3L, DUOX2, EFNA5, EIF4E1B, EXOC3, F5, FAIM, FAM131C, FAM180B, FAM24B, FBXO47, FGD2, FGF16, FOXR1, GAB3, GAL3ST3, GALC, GARIN6, GCNT3,
GDPD3, GFRA3, GIMAP4, GMCL2, GNA15, GNAT3, GOLGA6B, GOLGA6C, GOLGA6L4, GPR83, GPR84, GPRC5A, GRAP2, GRM4, GRM6, GSK3B, GSTT4, GTPBP2, GUCY2F, HBA2, HGD, HLF, HNF1A, HPR, HS6ST1,
IGFL3, IL17F, IRAG2, ITGAE, ITPRIPL2, IZUMO1, KIAA0753, KIF1B, KLF1, KRT17, LGALS4, LIMD1, LPA, LPAR1, LRRC47, MAGEA2, MAGED4, MATN2, MC5R, MGAT1, MMP12, MRPL53, MRPS15, MTUS1, NANOGNB,
NAPSA, NDUFC2, NFYC, NOG, NOM1, NOTUM, NPIPB15, OR10A3, OR2A25, OR2D3, PABPC1L2A, PAX8, PBLD, PCGF1, PDE6C, PDK3, PGAM4, PGM5, PHF24, PLVAP, PNLDC1, POMZP3, POSTN, POTEI, PPP1R12C,
PPP2R1A, PPRC1, PRELP, PRH2, PRR29, PTH1R, PVRIG, RAG2, RNASE2, RPS10, RSPH4A, S100G, SAMD11, SAMD12, SERPING1, SGTA, SHOX, SHROOM4, SLC17A1, SLC25A31, SLC31A2, SLC34A1, SLC39A5, SLC6A1, SNRNP40,
SPAG6, SPTBN2, SPTLC2, STRC, STYK1, THPO, TIGIT, TLR7, TLX2, TM4SF20, TMEM216, TMIGD2, TMPRSS7, TNIP3, TOPAZ1, TRPM2, TRPV6, TSSK1B, TTC36, VSX1, WNT16, WNT8B, XKR4, XRN2, YOD1,
ZNF114, ZNF467, ZNF474, ZNF492, ZNF541, ZNF766, ZSCAN16

Silenced gene: LMBRD2
